Organism: Homo sapiens
Source: Enrichr library LINCS L1000 Chem Pert Consensus Sigs
Set type: genes differentially expressed after treatment with a drug or compound
Resource: https://maayanlab.cloud/sigcom-lincs/#/Download

Up-regulated or higher (246):
ACOT7, ADAMTS1, ADCY9, ADGRE5, ADGRL2, AHSA1, ALDH1A2, ALOX15B, AMOTL2, ANKRD11, ANPEP, ANXA3, AREL1, ARG2, ARHGAP29, ARL4A, ASAP1, ASS1, ATP6V1D, AVEN, BAG3, BEX1, BGN, BID, CALCA,
CANT1, CAST, CCDC6, CCDC86, CCL17, CCN1, CD200, CD93, CDC42EP3, CDH2, CEACAM1, CEACAM7, CEBPG, CERK, CFP, CIAO3, CKB, CKS2, CNN3, CNOT4, COCH, COL4A1, COL4A2, CSF2RB, CTBP2,
CTNNAL1, CTPS1, CXCL13, CXCL6, CXCR2, CYP51A1, CYTL1, DBN1, DCBLD2, DDAH1, DDX10, DHCR24, DLC1, DNAJB4, DNMT3A, DPYSL2, DYSF, DZIP1, EAPP, EFEMP1, ELOVL2, EPHA2, EPS8, ESYT1, ETV5,
FABP1, FBN2, FBXL14, FILIP1L, GABRP, GAS6, GPA33, GPI, GREB1, HDAC4, HEPH, HLA-DRA, HMGCS1, HMOX1, HS3ST3A1, HSPA6, HSPA8, HSPB8, HSPG2, HSPH1, ICAM2, IER5, IGFBP2, IGFBP3, IGFBP5,
IL1R2, IMPDH1, ISL1, ITGA3, ITGA4, ITGAM, ITPK1, JPT1, KCTD12, KLF7, KRT15, KRT18, KRT81, LAMB1, LDLR, LGALS3BP, LGALS4, LIN37, LRP8, LYZ, MAFB, MATN2, MBOAT7, MCAM, MDM2,
MGP, MICAL2, MICALL2, MICU2, MLXIP, MRPS2, MSLN, MSRB1, MT1G, MYBL1, NACC2, NBL1, NCAM1, NCK1, NDUFAF4, NEFH, NEFM, NETO2, NID1, NLGN4X, NPDC1, NPY1R, NT5E, OLFM4, OPN3,
OSBPL10, P2RX1, P2RX5, P2RY13, PAK2, PALLD, PDLIM4, PDZK1IP1, PEG10, PHLDA2, PITPNC1, PKP2, PLAC8, PLAT, PLAU, PLK2, PLOD2, PLS1, PNMA1, POLR2I, POSTN, PPP1R26, PRKCA, PRPH, PRRG1,
PRSS3, PTGER3, RAP1GAP2, RASSF4, RELB, RET, RGS4, RGS5, RND3, RNF19B, RTN2, RUFY2, S100A10, S100A6, SAMD4A, SCML1, SCO2, SEMA3B, SERPINE1, SERPINE2, SF3A2, SFRP1, SHC1, SIRT3, SLC16A1,
SLC20A1, SLC2A6, SLC5A6, SLC6A14, SLC6A15, SLC7A1, SMS, SMTN, SMYD2, SNX11, SORBS2, SPRY2, STC1, STC2, STEAP1B, STUB1, STX3, SULT1A1, SVIL, TBC1D4, TBCB, TFF1, TGFA, TGFB1I1, TGFBR2,
THSD7A, TIMP1, TLR4, TM4SF1, TMCC1, TMEM131L, TMEM164, TNFAIP2, TPM1, TSPAN7, TSPAN8, TUBB2B, TUFM, TXNRD1, UCHL1, VCL, VDR, VEGFA, ZBTB18, ZNF410, ZYX

Down-regulated or lower (246):
PEG3, PPOX, MSRB2, TXNDC15, CYB5A, PRKCH, NR4A2, YME1L1, SDC1, RAB25, NAMPT, ENTPD3, INAVA, RBM3, DUSP1, IKBKE, BNIP3L, PHYH, UBE2G2, S100A2, EPHB2, FAM107A, LSP1, TMED9, TSC22D1,
LYPD3, JADE2, PRMT1, NDN, CEP70, RHOD, NFATC3, TF, NLRP2, DUSP2, OSR2, RGCC, HLA-A, TFAP2C, NDNF, SCUBE2, PDE4B, ID3, KYNU, CD69, ISG15, NMU, SLC16A6, GPX3, TOX3,
FLG, TSPAN31, MN1, ANGPTL2, HLF, TMEM14A, CD99, SRC, ID2, KRT6A, PBK, VSIG4, IFIT1, MAP7, TYRP1, ACKR3, TMPRSS4, MBP, NUSAP1, PECR, FZD10, AMIGO2, ETV1, TPD52L1, VAMP8,
CRYM, HMGN1, SCP2, ATP9A, PON3, HAT1, SPON1, MEF2C, ALDH3B2, SIK1, HSPA2, DEFB1, FEZ1, CETN3, CLEC5A, RPN2, MGST2, TCFL5, F3, ADIRF, BTG3, COPA, ABHD6, PDAP1, CP,
U2AF1, RHOBTB3, CTTN, AKR1C1, RANBP9, ANOS1, GPSM2, EPB41L4B, HOPX, PLPPR1, OLR1, AMPD3, AQP4, CXCR4, FTH1, HMGB2, LY6D, ZNF586, ADH1B, TM9SF3, CYB5R2, PSMC2, CRYAB, CES1, SLC1A3,
PDGFRA, ATP6V0E2, JUNB, PLTP, ATP5PF, ETFB, SCRG1, SPRR1B, BTG2, PLPP3, NR4A3, TMEM50B, CLDN10, MAGEH1, MYLK, EIF5A, SLC7A5, GFAP, TCIM, CXADR, GLTP, HPGD, OAS1, P4HB, CALML5,
ID4, FGFR3, DPM1, IL10RB, SLC39A8, GANAB, CXCL10, ENPP4, CADM1, PRDX4, NR3C1, NTRK2, APOBEC3B, PCSK1, EPHA4, EREG, ESRP1, IFI44L, PFKL, AKR1C2, CTSK, ALDH3A1, PTPN13, GPR37, DLGAP5,
GPX1, FGG, TSPAN13, OLIG2, PIN4, KLF9, KRT10, SKP1, ID1, USP18, BLNK, GNAS, SCGB2A1, FOXF2, SERPINB2, IFITM1, DLD, CYBA, UBE2E1, CST6, C1QTNF3, CCNB1, KLK8, SCGB2A2, ZNF264,
SCEL, DAB2, HP, SLC2A10, CD48, GLO1, ATP5F1C, PERP, MAN1C1, CALML3, RCN2, AQP3, GPM6A, RCAN2, SERPINA3, MYCL, LBH, PLA2G2A, ZNF331, KRT19, S100A8, GLUL, IL1A, ESRP2, SH3BGRL,
EMX2, SERINC3, RGS1, S100A7, TNS3, SFN, PPP1R3C, APH1A, CREM, HNMT, CLEC2B, IFI16, EXPH5, ALOX5AP, LYPLA1, GJB1, PMVK, CLCA2, CAPN1, CD163, GPR183

Gene set: Z-221560030
